# GSE147626 2 V 1 GLUTATHIONE HUMAN

Organism: Homo sapiens
Source: Enrichr library RummaGEO DrugPerturbations 2025
Set type: genes differentially expressed after treatment with a drug or compound
Resource: https://rummageo.com/

Up-regulated or higher (437):
ABCA1, ABCC2, ABCC3, ACSF2, ACSL5, ACY3, ADAM19, ADAMTS6, ADAR, ADGRE2, ADGRF1, ADGRG1, ADIRF, AFDN, AHNAK2, AKAP12, ALDH1L1, ALDH3A2, AMY2B, ANKRD10, ANO1, ANXA2, ANXA4, AP1G2, APOBEC3C,
APOBEC3F, APOL6, AREG, ARF6, ARHGAP42, ARPC4-TTLL3, ARSG, ASIC1, ASNS, ATF3, ATF4, ATG13, ATOSA, ATP1A4, ATP6V0A1, ATP9A, ATXN1, B2M, BAIAP2L2, BBS1, BCAS3, BCL6, BFSP1, BHLHE41, BIRC3,
BTC, BTG1, BTG2, BTN3A1, BTN3A3, C1D, C1RL, C20orf96, CALCOCO1, CAMK2D, CASP4, CAV1, CBX5, CCNG2, CCNL2, CD109, CD44, CDC42EP3, CDH15, CDK18, CDPF1, CEACAM1, CEACAM19, CEMIP2, CFLAR,
CHAC1, CHST15, CLDN2, CMTM7, CNKSR3, CNTNAP3, CNTNAP3B, COBL, COL11A2, COL13A1, COL17A1, COL4A5, COL6A3, COPG2, CREB3L2, CTNND1, CYFIP2, DCUN1D3, DDIT4, DDX17, DDX60, DEPP1, DHRS2, DNAAF9, DNAH1,
DNMBP, DOC2A, DRAM1, DRD1, DSC3, DTX3L, DUSP4, DUSP5, DUSP6, DYNLT3, EEF1A1, EEF1G, EFNB2, EIF3L, EIF4A2, EIF4B, ELF3, ELOF1, EMP1, EPG5, EPS8, ERRFI1, ESRP1, ETS1, ETS2,
ETV5, FAM168A, FAM222B, FAT1, FAT4, FCHSD1, FGF9, FKBP10, FRAS1, FRMD5, FUCA1, FUT8, FYN, FZR1, GALNT5, GBA2, GLB1, GLG1, GLUL, GLYAT, GPR15, GPR158, GPR173, GPRC5A, GPT2,
GSDMB, GSN, H2BC5, HAPLN3, HBE1, HBP1, HERC5, HERC6, HERPUD1, HIVEP3, HLA-B, HLA-DOA, HLA-E, HMGA2, HS3ST1, HSH2D, ICA1, IFI35, IFI44, IFI6, IFIH1, IFIT1, IFIT2, IFIT3, IFITM1,
IFITM3, IGBP1, ING4, INPP4B, IRF1, IRF2, IRF7, IRF9, ISG15, ITGA3, ITGAX, ITPRIPL2, JAG1, JCAD, JDP2, KDM4A, KDM5B, KHNYN, KIAA0040, KIAA0319L, KLF6, KLF7, KLF9, KLHL24, L1CAM,
LAMB1, LAMB3, LAMC2, LAMP3, LEMD1, LGALS1, LGALS3, LGALS3BP, LHPP, LIMA1, LIPH, LLGL1, LRATD2, LRBA, LTA4H, MALL, MAML3, MANBA, MAOB, MAP1LC3B, MAP3K12, MARF1, MCF2L, MEF2C, METAP2,
MKRN1, MLEC, MORC4, MROH7, MSI2, MTURN, MTUS1, MUC20, MXI1, MYD88, MYH15, MYOF, NADSYN1, NAV3, NBR1, NCOR1, NDRG1, NEDD4L, NEO1, NFKBIA, NHS, NHSL1, NIPAL3, NIPSNAP1, NLGN3,
NLRC5, NLRP1, NME1-NME2, NR1D1, NR4A2, NRBP2, NRP1, NWD1, OAS1, OAS3, OASL, OGT, OLFM2, OPTN, OR51B4, OSBPL2, OSBPL3, PARP12, PARP14, PARP3, PARP4, PARP9, PBXIP1, PCDH1, PCGF3,
PDCD4, PDE4B, PDLIM5, PELI2, PERP, PHLDA1, PHLDB2, PHYKPL, PIK3R6, PITPNC1, PKIB, PLA2G4C, PLCD1, PLEKHA4, PLEKHA7, PLEKHB1, PLSCR1, PML, PMP22, PNKD, PNRC1, POGZ, PPL, PPP3CA, PRKX,
PRSS22, PSAT1, PSME1, PSME2, PSORS1C1, PTK2B, PTPRR, PXDN, QARS1, RAB6B, RABL2A, RALGDS, RBFOX2, RBM5, RBPMS, REC8, RFX5, RGL3, RGS6, RIGI, RINL, RNF138, RNF213, RNF43, RPL15,
RPL3, RPL4, RPS23, RSPO4, RUNX1, S100A4, S100A6, SAMD9, SATB1, SAV1, SDC4, SDR42E1, SEC14L3, SEC24D, SEC31B, SELENOP, SEMA3A, SERPINA5, SERPINB1, SERPINE2, SESN2, SHANK2, SHFL, SHROOM3, SLC16A8,
SLC17A5, SLC23A3, SLC25A27, SLC2A12, SLC35D2, SLC37A1, SLC37A3, SLC38A1, SLC38A2, SLC7A11, SLC9A7, SLFN5, SMIM14, SOX4, SOX9, SP100, SPATA20, SRPX, SSR2, STAG3, STAT1, STAT2, STAT6, STC2, SVIL,
SYK, SYNE2, SYTL5, TBC1D8, TBC1D9, TCF7L2, TCN1, TCP11L2, TDRD7, TEP1, TES, TESC, TEX19, TFAP2A, TFDP2, TIAM1, TM7SF2, TMC4, TMEM131, TMEM200A, TMSB4X, TMTC2, TNFRSF10B, TNFRSF21, TNFSF18,
TNIK, TNXB, TOM1L1, TP53INP1, TRAK1, TRIM25, TRIM38, TRIM56, TRIM73, TSC22D1, TSC22D3, TTC19, TTLL3, TUBA1A, UBR5, UFC1, UNC13A, USP46, VSNL1, WDR11, WIPI1, WWTR1, YAP1, YPEL5, ZBED6,
ZDHHC11, ZER1, ZFP36L1, ZHX2, ZKSCAN1, ZMAT3, ZNF462, ZNF516, ZNF608, ZNF609, ZNF827, ZNFX1

Down-regulated or lower (609):
ACACA ACLY ADORA1 AFG3L2 AHSA1 AIRIM ALYREF AMMECR1 AMOTL1 ANKRD40 ANKS6 AP3S1 ARHGAP19 ARHGEF39 ARL5A ARL6IP1 ARPC1A ASAP1 ASCC1 ASF1B ATP2A2 ATXN10 AURKA AXIN2 B3GALT6
B4GALNT3 BCCIP BDNF BIRC5 BLTP3A BMP2K BMP4 BMS1 BRCA2 BRD7 BRI3BP BRIX1 BRMS1L BTG3 BUB1 BUB1B BUB3 C12orf75 C1QBP C8orf33 CA2 CACYBP CALR CAP1 CCDC34
CCDC86 CCDC88A CCDC92 CCNA2 CCNB1 CCNB2 CCNF CCT2 CCT3 CCT4 CCT5 CCT6A CCT7 CCT8 CDC123 CDC20 CDC6 CDCA8 CDK2AP1 CDK5RAP2 CDKN3 CENPH CENPI CENPN CENPP
CENPW CEP20 CEP350 CEP55 CFDP1 CHAF1B CHCHD3 CHCHD4 CHD6 CISD3 CKAP5 CKS2 CLIC1 CLTC CNRIP1 COMMD10 COPS3 COQ2 CORO1C COTL1 CPSF2 CRIM1 CS CSTF2 CTNNAL1
CTPS1 CTSL CWF19L1 CYP4F11 DAPK1 DARS2 DAZAP1 DCLK1 DDI2 DDIAS DDX24 DDX3X DDX46 DDX56 DHX35 DHX9 DIAPH1 DLGAP5 DNAJA1 DNAJA4 DNAJB11 DNAJC5 DNMT1 DNMT3B DONSON
DPYSL3 DTX4 DUSP9 DYNLL1 E2F8 EAPP EBNA1BP2 ECI2 EHF EI24 EIF2S1 EIF3B EIF3C EIF3I EIF4A1 EIF4H EIF5 ELOA ELOC EME1 ENOPH1 EPAS1 ESPL1 ETF1 EXO1
EZH2 F3 FAM168B FANCI FARSB FBL FERMT2 FGD1 FJX1 FKBP4 FMNL3 FOXM1 FTL FTSJ3 GATA2 GATAD2B GATB GCSH GEMIN5 GGT5 GINS1 GLRX3 GNL3 GOSR2 GPAM
GPS2 GRB2 GRPEL1 GRSF1 GSPT1 GSR GSTO1 GTF3A GTSE1 HARS1 HASPIN HAUS8 HDDC2 HDGF HDLBP HHLA1 HJURP HKDC1 HMGCR HMGCS1 HMGN2 HNRNPA2B1 HNRNPA3 HNRNPC HNRNPD
HNRNPH3 HNRNPM HNRNPU HNRNPUL2 HPS3 HSP90AA1 HSP90AB1 HSPA1B HSPA5 HSPA8 HSPA9 HSPD1 HSPE1 HSPH1 IARS2 IDH3A IFFO2 IFRD2 ILF2 IMPDH1 INSIG1 IPO5 ISG20L2 ISOC1 ITSN1
JPH1 KARS1 KCTD12 KCTD3 KIAA1671 KICS2 KIF14 KIF20A KIF22 KIF23 KIF2C KPNA2 KPNB1 LAMA2 LAS1L LDHA LDLR LIN54 LRIG1 LRRC59 LRRK1 LSG1 LSM14A LSM6 LYAR
MAD2L1 MAGOHB MALSU1 MALT1 MAPKAP1 MAPRE1 MB21D2 MCM10 MCM3AP MCM4 MCM8 MCMBP MDC1 MED20 MEIOSIN METTL1 METTL16 MFHAS1 MFN2 MFSD1 MGME1 MGST1 MICOS10-NBL1 MIX23 MKI67
MMP14 MOSPD1 MPP7 MRPL18 MRPL3 MRPL37 MRPL46 MRPS15 MRPS22 MRPS23 MRPS6 MRPS7 MTCL2 MTDH MTHFD1 MTMR4 MTX1 MTX2 MXRA7 MYBL1 MYBL2 MYO1D NASP NCAPD2 NCAPD3
NCAPG2 NCAPH NECTIN3 NEK2 NFIB NIPAL2 NMT2 NOL10 NOLC1 NOM1 NOP56 NOP58 NPTXR NR5A2 NRDC NRG1 NSD2 NSUN2 NUP153 NUP155 NUP160 NUP188 NUP50 NUP85 NUP93
NUP98 NUSAP1 P4HA2 PA2G4 PABIR2 PAICS PBX1 PCNA PCSK9 PDCD5 PDE4D PEA15 PEG10 PGAM4 PGAM5 PHF5A PHLPP1 PI4K2B PIF1 PKN2 PLAA PLK1 PMM2 PNO1 POFUT1
POLDIP2 POLE3 POLR1A POLR1B POLR1E POLR1F POLR1G POLR2C POLR2F POLR2G PPID PPIF PPIL1 PPME1 PPP2R2A PPP4R1 PPP5C PPP6R3 PRC1 PRDX1 PRELID1 PRKAA2 PRKAG2 PRKD3 PRMT5
PROSER2 PRPF38B PRPF4 PRPF8 PRPS2 PRR11 PRR13 PRR14L PSMA4 PSMA5 PSMA6 PSMB2 PSMB3 PSMB5 PSMC1 PSMC2 PSMC3 PSMC4 PSMD1 PSMD11 PSMD13 PSMD2 PSMD7 PSMD8 PSME3
PSMG1 PSRC1 PTGES3 PTPN1 PTRH2 PTTG1 PVR PYDC1 QKI RAB23 RAB28 RAB8A RACGAP1 RAD23B RANBP1 RBM17 RBM8A RBP7 RET RFC2 RFC5 RFLNB RGS2 RHEB RHOA
RHOF RMDN3 RNASEH1 RNF26 RPF2 RPL7L1 RPN1 RPP30 RRM1 RRM2 RRP1B RRP7A RSL24D1 RSPO1 RTCB RTEL1 RUVBL1 SACK1D SART3 SCARA3 SCD SDHB SEC31A SELENOT SEPHS1
SERBP1 SF3A3 SF3B3 SFPQ SH3BGRL SH3RF2 SHCBP1 SKA3 SLC1A3 SLC23A1 SLC25A13 SLC25A15 SLC25A21 SLC2A1 SLC7A2 SMC1A SMG8 SNRNP40 SNRPA1 SNRPC SNRPD2 SNRPE SNRPF SNRPG SOAT2
SOD2 SON SORD SPAG5 SPATS2 SPIRE1 SQLE SRFBP1 SRGAP1 SRPK1 SRSF1 SRXN1 SSBP1 SSRP1 STARD7 STIL STIP1 STK24 SUMO2 SUPT16H SUSD2 SWAP70 SYN2 SYTL2 SYTL3
TASOR2 TBC1D30 TCERG1 TCFL5 TCOF1 TCP1 TEX261 TFDP1 TFRC TGFB1I1 TGFBR2 TGM2 TICRR TIMM13 TIMM17A TIMM21 TIMM23 TMEM106C TMEM131L TMEM97 TNPO1 TNPO3 TNRC6A TNRC6C TOMM22
TOMM40 TOMM6 TOP1 TP53RK TPCN1 TPD52L2 TPM3 TPX2 TRA2B TRIO TRIP13 TSLIG3A TSR1 TTC4 TUBA1B TUBA1C TUBA4A TUBB TUBB2A TUBB4B TUBG1 TUBGCP4 TWNK TXNDC5 TXNRD1
TYMS TYW3 UAP1 UBE2C UBE2L3 UBE2N UBE4B UBQLN1 UBTF UCK2 UGGT1 UMPS URB1 UROS USP39 UTP11 UTP4 VCP VDAC1 VKORC1L1 VMA12 VRK1 VTI1B WARS1 WBP11
WDR43 WDR62 WDR72 WDR77 WDR82 WLS WWC3 XPOT XRCC6 XTBD1 XXYLT1 YWHAE ZBTB18 ZC3H6 ZCCHC14 ZFP30 ZHX1 ZMAT2 ZNF254 ZNF26 ZNF266 ZNF28 ZNF320 ZNF525 ZNF566
ZNF607 ZNF761 ZNF778 ZNF808 ZNF816 ZNF83 ZNF888 ZW10 ZWINT

Study: GSE147626
